Organism: Rattus norvegicus
Source: Enrichr library DrugMatrix
Set type: genes differentially expressed in rat or human cells and tissues after a compound
Resource: https://ntp.niehs.nih.gov/drugmatrix/

Up-regulated or higher (302):
Abca8a, Abcb6, Abcc2, Abcc6, Abhd14b, Abhd2, Abi1, Acaa2, Acadl, Acads, Acox1, Acsl1, Acsl4, Acsm2, Adamts1, Adamtsl4, Adh4, Adi1, Adtrp, Agxt2, Ahcy, Akr1a1, Akr1c14, Akr1d1, Alad,
Amacr, Ammecr1l, Ap2m1, Apcs, Apoa2, Apoa5, Apoe, Arap1, Asgr1, Asgr2, Tat, Atf3, Atosa, Atp5f1d, Atp5mc2, Azgp1, Baat, Bsg, Btg2, C1qa, C4bpa, Camk1, Canx, Cavin3, Cd14,
Cdip1, Cebpa, Cept1, Ces1c, Cfi, Chka, Cisd1, Clec4f, Clk4, Clu, Cnppd1, Col18a1, Cops4, Cox5a, Cpb2, Cpeb4, Cpq, Cpt1a, Crot, Csad, Ctdsp1, Ctsc, Ctsf, Cul3, Cxcl12,
Cyb5a, Cyp2a2, Cyp2c6, Cyp2e1, Cyp3a23-3a1, Cyp4f6, Cyp7a1, Cyp8b1, Ddc, Decr1, Depp1, Dhtkd1, Dmgdh, Dnaaf9, Dnase1l3, Dpyd, Dram2, Dstn, Ebp, Ebpl, Echdc2, Echs1, Eef2, Ehhadh, Ei24,
Emc3, Ephx1, Ephx2, F5, Fabp1, Fabp7, Fam120a, Fbp1, Fbxw11, Fcgrt, Fetub, Fmo5, Fndc3a, Ftcd, Fth1, G0s2, G6pc1, Gamt, Gck, Gckr, Gclm, Gdi2, Gjb1, Gk, Grhpr,
Gsta2, Gstm1, Gstt3, Hacd2, Hacl1, Hadh, Hadhb, Hectd1, Helz2, Herpud1, Hipk1, Hnrnpm, Hp, Hrg, Hsd17b10, Hsd17b2, Hspa8, Hspb8, Il1rap, Insig2, Jtb, Jun, Kat2b, Kctd6, Khk,
Kynu, Lamp2, Lamtor1, Lamtor2, Lcat, Lgals8, LOC100125365, LOC120101643, LOC366772, LOC682398, Lrp1, Lsr, Man1a1, Marchf6, Mfsd2a, Mgat1, Mgat4b, Mgst1, Mpc1, Mrpl9, Mrps23, Mrps7, Msrb1, Mtarc1, Mtarc2,
Myh9, Ndel1, Ndufb10, Ndufb8, Nedd4, Nfe2l2, Nit2, Nop53, Nploc4, Nr0b2, Nr1h4, Nsmaf, Nubp1, Nudt4, Oaf, Os9, Osgin1, Pah, Papolb, Pbld1, Pck1, Pdia4, Pecr, Per1, Pfdn5,
Pgrmc1, Pgrmc2, Phb2, Plg, Pnrc1, Pon1, Ppm1a, Ppp1cc, Ppp1r3c, Prdx4, Prelid1, Prkd3, Prodh2, Psma1, Psmb7, Psmc2, Psmd3, Psme1, Psme4, Pxmp4, Rab11a, Rab17, Rab29, Rab5if, Rack1,
Rbm39, Rbp1, Reln, Retsat, RGD1564906, RGD1565889, Rnf130, Rnf139, Rnf19a, Rpl10, Rpl10a, Rpl6, Rps15, Rps17, Rps20, Rpsa, Sc5d, Scarb1, Sccpdh, Sdc2, Sdf2l1, Sdf4, Sephs1, Serpina10, Serpina11,
Serpina3m, Serpind1, Serping1, Shmt2, Slc10a1, Slc19a2, Slc22a18, Slc22a7, Slc25a25, Slc27a2, Slc38a2, Slc46a1, Slc66a2, Slc6a13, Slco1a1, Smpd1, Snrnp25, Spag9, Srd5a1, Srsf11, Stbd1, Stradb, SULT1C1, Sult2a1, Tent2,
Tfrc, Tln1, Tm4sf4, Tmbim6, Tmed2, Tmem14c, Tmem150a, Tmem176a, Tmem223, Trim28, Trir, Tst, Txndc12, Txndc15, Ugdh, Ugt2b15, Uqcrc2, Use1, Vegfa, Vtn, Yipf1, Ypel3, Zfp260, Zfp36, Zfp36l1,
Zfyve1, Znrf1

Down-regulated or lower (298):
A2m, Aadac, Acly, Acox2, Adh1c, Adipor2, Adora3, Adra2b, Adss2, Akap4, Akr7a3, Alb, Aldh3a2, Aldh6a1, Amfr, Apoa1, Arhgef19, Asic3, Atp5f1a, Atp5f1c, Atp5mc3, Atp5mf, Atp5po, Babam2, Banf1,
Bckdhb, Bet1, Bkgd, Bri3, Bzw1, C18h18orf32, C1qbp, C3, C4bpb, C5h1orf50, C9, Ca3, Calm2, Ccl6, Ccng1, Cdc42, Cdc50a, Cdk1, Churc1, Cideb, Clpx, Col4a1, Comt, Cops9, Cox7b,
Cp, Cpn1, Creg1, Creld2, Ctsh, Cycs, Cyp1a2, Cyp2c11, Cyp2c22, Cyp3a18, Dars1, Dctpp1, Dcxr, Ddx27, Desi2, Dnajb9, Dnajc3, Dusp2, Dusp7, Eef1b2, Eif2s1, Eif5, Emc2, Enpp2, Enpp3,
Esd, Ethe1, Fads2, Fam98a, Fasn, Fbxo9, Fcna, Fkbp11, Fmo1, Gbe1, Gc, Gchfr, Gda, Ghdc, Glod5, Glul, Gnb1, Gnmt, Gpha2, Gsta3, Gys2, Hao2, Havcr1, Hmga2, Hmgn1,
Hsbp1, Hspa5, Hspb3, Hspe1, Ibsp, Icam1, Idi1, Immt, Inhbe, Isca2, Itih3, Itih4, Itpa, Katnbl1, Kcna2, Pnp, Lage3, Lamp1, Ldha, Ldhal1, Lman1, Lrpap1, Lypla1, Manf, Map2k5,
Mbl1, Mdh1, Mgat3, Mgmt, Micos10, Mif, Minpp1, Mogs, Mrpl11, Mrpl15, Mrpl18, Mrpl28, Mrpl41, Mrpl45, Mrps12, Mrps24, Mrps30, Mrps5, Msl2, Mst1, Mtch2, Myd88, Nae1, Ndufa3, Ndufa5,
Ndufb11, Ndufb5, Ndufb7, Ndufv2, Nedd8, Nfatc4, Nlgn2, Nme1, Nme2, Nptxr, Nqo1, Nrep, Olr1, Orm1, Pabir1, Pccb, Pdia3, Pebp1, Peli1, Perp, Pfdn1, Pfkfb1, Pgam1, Pgap6, Pgk1,
Phlda3, Pigr, Pkig, Pklr, Plac8, Plau, Plpp3, Pmvk, Polr2g, Popdc2, Ppa1, Ppcs, Ppif, Proc, Prodh1, Prph, Psma2, Psma4, Psma5, Psma6, Psmb3, Psmb4, Psmb9, Psmd5, Psmg1,
Pts, Pxmp2, Rai14, Rarres2, Rcl1, Rdh11, RGD1309362, RGD1561181, RGD1565157, Rnase4, Rnls, Rpl18, Rpl23, Rpl32, Rpl39, Rps10, Rps11, Rps19, Rps3a, Rps6, Rps8, Rrp7a, RT1-Da, S100b, Scn4a,
Sdhb, Sec11a, Sec22b, Sec23b, Selenoh, Selenop, Serp1, Serpina3c, Serpina3n, Sert1, Slc17a5, Slc37a4, Slc38a3, Slco2b1, Smad5, Smim14, Snrpel1, Snw1, Sod1, Sparc, Spc24, Spcs3, Spon2, Spp2, Ssr2,
St3gal6, Stac3, Stat3, Stmn1, Stt3b, Sult1e1, Sumo3, Swi5, Tacr1, Tarbp2, Timm10, Timm13, Tln2, Tmed10, Tmed7, Tmed9, Tmem205, Tmem218, Tmem256, Tmem50a, Tmem97, Tnf, Trap1, Trappc13, Tsc22d1,
Tsku, Tspan31, Ttc13, Ttn, Tubb4b, Tubb5, Txn1, Ube2b, Ubl4a, Ugp2, Upb1, Uqcc2, Uqcrh, Urah, Vdac2, Vdac3, Vps29, Vps51, Washc3, Wbp1l, Wfdc2, Yipf5, Zfand6

Gene set: Diisopropyl Fluorophosphate-3.75 mg/kg in Water-Rat-Liver-1d
